Organism: Homo sapiens
Source: Harmonizome dataset LINCS L1000 CMAP Chemical Perturbation Consensus Signatures
Set type: small molecule perturbation
Association: gene-small molecule associations by differential expression of gene following small molecule perturbation
Measurement: gene expression by L1000 assay

Increased expression (208):
MAN2B1, MMACHC, SLC16A6, COPZ2, COA3, KRR1, GTPBP8, TRIM13, IKBKB, NEIL1, MARCKS, RAB13, RARRES1, TARBP2, UQCC1, LRRC61, TBC1D8B, ZC2HC1C, GSTO1, SH2D4A, EREG, TMEM231, HOXB9, PROS1, PSMB3,
DGUOK, LINC00339, ABCB7, NIF3L1, RMND1, PRKD3, NSMCE4A, CCL17, CDK8, KRT15, RSRC1, FAM114A1, PFN2, ALDH1A1, DUSP22, NEK4, BCKDHB, PMPCB, PTCD3, MYCBP, EVI5, EML4, ORC2, ZNF395, MR1,
NUDT6, NPY6RP, CIAO3, C1RL, PSD3, LSM6, MAIP1, FAM174B, BDH2, MRPS14, ALPK3, RAI14, SUMO4, APIP, IL13RA1, SDR39U1, SPA17, CDC7, PLA1A, NIPSNAP1, ELMO3, NUBPL, IPO9, MRPL48, CRLF2,
PUS7L, TMEM14A, DCPH1, ZNF195, GEMIN6, NUBP1, EIPR1, PNPO, CROT, MET, BBIP1, ERH, MIS18A, ASB13, RWDD3, VAMP4, RPL37A, IL7, BMPR1B, TFB1M, TSEN2, PSMB6, MDM2, CCND1, RAB29,
ARHGEF28, GPX1, ZNF710, MRPS33, HSPA14, NR2F1, FAM193B, GINS1, TERF2, HOPX, OXLD1, MID1, IFNGR2, BBOF1, AKIP1, TEAD1, GTF3C2, PDSS2, CCL4, DNAJC22, H6PD, CIAO1, METTL3, ELK3, SINHCAF,
TBC1D16, LHFPL6, USP14, UEVLD, IKBKE, ABCD3, RB1, QSER1, CUTC, GPHN, RAB27A, IQCK, KRT19, IFT22, RBM3, SLC39A6, KCNC3, SCNN1G, MED28, AGL, ZNF587, XRCC4, GPN1, BBS1, ZNHIT3,
CNN3, SNX7, CRYZL1, SLC2A10, AIMP1, ACOX2, CYREN, SDHAF3, BECN1, CYP2R1, KPNA3, FGA, BCCIP, ZNF277, HTRA1, SLC29A2, LARP7, MRGBP, SCAF8, RPH3AL, TBC1D9, TFDP3, ABCA1, STAM2, PDLIM1,
CBFB, UGT2B28, PPFIBP2, FIBP, PCGF2, JADE2, MRPS28, MTPAP, SMARCD3, IFT38, ARHGAP12, FBXO40, PIK3IP1, DCTN6, TRAF3, RPL32, ITGB3BP, CD83, DDX18, PRELID3B, ADH7, ERMAP, VPS33B, UBL3, ITGA2,
TMCO6, HHAT, TCEAL1, HMG20A, DCUN1D1, PRPF39, SSR3, MOK

Decreased expression (271):
ADAMTS7 MEF2D PDZD7 HAND2 EXOC6B CALCB BEGAIN ROBO4 OR11A1 MRTFA KCNJ4 RAVER2 CCND3 PSIP1 NR5A1 GDAP1L1 ISOC1 OTOR CLDN6 ACO2 FXR2 TMEM59L LIM2 IFNW1 ARF1
TBX4 XCR1 MAPKBP1 EPRS1 FLRT1 DCX PCDHA6 GCM1 NOL3 TRPC6 BRAP HLA-G FEZ1 CDKN2D JUNB ST3GAL4 SOX3 PLXNB3 NELL2 ADAM23 GIPR ICAM5 SLC1A5 OGDH SCN2B
KLHL18 SLC3A2 TNFRSF13B YKT6 DPYSL4 PRDM14 CPTP DMWD WARS1 NDRG1 SLC2A4 YY1AP1 CDH15 ITM2A NPPA NR4A1 NOX3 TNN FCGR1A RNF122 DAPK3 ELMO2 CACNA1I SIGLEC6 CD320
PACSIN2 PSAP DOHH SNAPC2 OR2F2 TXK CELF3 BEAN1 SLC12A9 FOXO4 RGS6 NAPA ZNF391 LY9 CDH4 CHRNE COL4A2 PRKCB ELAVL3 SCARB1 INKA2 EFNB1 MS4A2 EMILIN1 HSP90AB1
PAQR5 NRBP1 CAMK1G EMD WAPL URGCP LDHAL6B SLC9A1 OR6A2 G3BP1 FOXRED2 CNMD H2BC13 ZFAND5 SMPD3 NYX MNMIP1 MCF2 BMP5 MLNR ADCY10 ZNF510 EFNA1 UBE2S SEMA6D
KCNAB2 PSD MC5R NCDN SAP30L CCDC9 LSAMP SEZ6L DGS2 KCTD13 SUN2 IFRD1 CTSA SOX17 ULK1 IGF2R RPL30 GS1-600G8.3 FFAR3 PDIA3 ATP8B3 NKX2-2 SLCO5A1 STARD3 SLC4A3
RIPOR2 APOBR TCEAL2 BBC3 TAP1 B4GALT3 GCM2 CTF1 NPPB DLGAP2 CIC SPINT1 HLA-B SNRK CYP11B2 MYBPH COL17A1 GALNS FLNA EVX1 CAB39 HOXC13 COL9A1 PLD3 MYH8
KCNB1 SIRT2 MPPED2 TAP2 GP1BB OPN1SW TESPA1 TDRKH LTK SNPH TSC22D4 NARS1 CDIPT SDF2L1 H2BC21 DIAPH1 FXYD7 GPR173 NLGN4X FCN1 EIF1 NEUROG3 PITPNM3 CTAGE1 BAHD1
OR2J3 SLC48A1 EEF2 ZFP36 CCDC47 CCNJL DRD5 MFGE8 NXF1 KDM4A TOP1 SLC24A2 SEMA4D PCYT1B CNNM4 PRRC2A KCNC2 SLC9A3 CORO7 UPP1 CNNM2 VAMP1 EPN1 NPVF CASS4
PICALM DLX2 SLC26A6 CYRIA GNRHR BAK1 BSN SPO11 IFNA16 GDI1 IER2 HSD17B14 HABP4 PAPOLB SLC25A28 DGCR5 LDOC1 IFNA1 GPRC5D HSPA12A YIPF3 PIM2 SAA3P RPRD2 SMARCA2
ERP29 PDE1B GSTT1 COQ8A BEST1 ZDHHC7 ZRSR2 MCL1 ETV7 GPR25 KDM2A NTNG1 PADI2 CBX4 GRN SLC6A20 LALBA CRABP1 NDOR1 FUS ZNF814

Gene list: BRD-K65445351
